# AKT3 knockdown 96h HEPG2

Organism: Homo sapiens
Source: Enrichr library L1000 Kinase and GPCR Perturbations
Set type: genes differentially expressed after knockdown, knockout, mutation or overexpression of the named gene
Resource: https://clue.io/

Up-regulated or higher (300):
ACIN1, ACOX3, ACOXL, ADAM3A, ADGB, AFDN, AGBL3, ALX4, AMELX, ANGEL1, APOOL, ARHGAP28, ARHGEF6, ART3, ASMT, ATN1, ATP1B4, ATXN7L3B, B3GALT1, B3GAT1, BBC3, BCL2L11, BEX1, BMAL2, BMP7,
BPESC1, BRINP2, C19orf73, C5AR2, CACNA2D1, CBLB, CBR1, CCDC144A, CCDC57, CEACAM7, CFAP44, CFAP68, CFAP69, CFTR, CHD1L, CHRNB3, CHRNB4, CHRND, CLCA3P, COL19A1, CRACDL, CRTC1, CRYBA2, CTNND2, CYP11A1,
CYP2F1, CYRIB, CZIB, DBF4B, DCAF10, DDB1, DDR1-DT, DLD, DLST, DNAH9, DNAJC28, DOK2, DRC3, EFHC1, EFNA5, EIF1AX, ELOA2, FAM114A2, FAM13C, FAM169A, FAM186A, FAT2, FBXW11, FLT3, FN3K,
FOXB1, FOXD3, FRAT2, FSTL4, FUT3, FZD9, GAN, GDPD5, GGA1, GLRA3, GNAT1, GNB1L, GNGT1, GPR22, GPR63, GPX5, GRIP1, H2BC21, H3C8, HCN4, HCRTR1, HES2, HEXA-AS1, HNRNPA3P1, HOXC8,
HOXD3, HRH4, HS3ST3B1, HS6ST1, HUWE1, HYAL4, IFNA2, IFNA5, IFT38, IFT70A, IGHMBP2, IKZF3, IMPDH2, IMPG2, INTS13, INTS3, IRF2BP1, ISOC1, ITGB1, ITSN1, JADE3, KCNE1, KCNH6, KCNV2, KL,
KLHDC8A, KLHL12, KNL1, KNTC1, KRT35, KRTAP4-7, KRTAP9-9, L3MBTL1, LGALS9, LGR5, LILRB1, LIMK2, LOC100127886, LOC100505960, LOC1720, LOC339290, LOC399904, LOC647070, LPAR4, LRRN2, LRRTM4, LTB4R2, MAGIX, MAPK11, MBTD1,
MCF2L2, MED21, MFSD6, MGC13053, MLLT1, MLNR, MORC1, MROH9, MRPL46, MS4A6A, MUSK, MYCT1, MYO7B, N4BP3, NACA2, NAG18, NDUFB6, NEIL1, NEUROG1, NLGN3, NPHP1, NRIP2, NRXN2, NXPH4, OR10H1,
OR2J2, OR7A10, OR7E19P, OR7E87P, P2RX6, PAPOLB, PARD6B, PBOV1, PCDH11X, PCDHA6, PCDHGA11, PDE12, PDE6C, PFDN4, PHF3, PICK1, PIK3R3, PITX3, PLA2R1, PLCH1, POU1F1, POU3F3, POU4F3, PPARA, PPFIA3,
PPP1R3A, PRDM13, PRO2012, PRO2964, PWAR5, PYY2, RAB30, RAB9BP1, RAD21L1, RAP1A, RBMXL2, RBMY2FP, RFC1, RFPL1, RGS6, RIPK1, RPGRIP1L, RUNX2, RYR1, S1PR5, SCN11A, SCN1B, SCN2B, SEMA6A, SENP7,
SETBP1, SGSH, SHH, SIK2, SLC25A31, SLC2A11, SLC4A10, SLC7A10, SLC7A4, SLITRK3, SMARCA1, SPATA1, SPICE1, SPO11, SRC, ST3GAL5, ST3GAL6, ST8SIA1, ST8SIA5, STAMBPL1, STK10, SULT1E1, SUMO4, SYCE1L, TAF7L,
TAS2R8, TAS2R9, TBX1, TBXAS1, TCF15, TEF, TEX12, TEX13A, THAP9, THPO, TLL1, TLN2, TMA16, TMEM97, TNFSF18, TNNI3K, TNRC6B, TP53I11, TRAPPC2L, TRIM23, TRIM46, TRMT44, TRPC5, TTC12, TTYH1,
UBQLN2, USH2A, VHL, VPS39, WDR73, WWP2, YTHDC2, ZBTB33, ZFP2, ZFPL1, ZMAT5, ZNF214, ZNF224, ZNF33B, ZNF343, ZNF355P, ZNF362, ZNF471, ZNF480, ZNF549, ZNF674, ZNF780B, ZNF81, ZSCAN2, ZXDB

Down-regulated or lower (300):
AAK1, AAR2, ABCA7, ABCD4, ACADVL, ADAM20, ADAMTS13, ADAMTS2, ADRA1A, AGFG1, AGFG2, ALKBH1, AMMECR1, ANKLE2, ANKRD1, AP2M1, AP2S1, APH1B, ARMCX5, ASB1, ATP6V0A2, ATP8B2, B4GALT3, BACH2, BAX,
BCAP29, BCAT1, BCKDHB, BCL9, BDKRB2, BLTP1, BORCS6, C1GALT1C1, C9orf78, CALCB, CAPN11, CBX5, CCDC85B, CCL22, CCR6, CD28, CDC14A, CDC7, CEACAM6, CERT1, CHRNB2, CHST10, CHST11, CLPP, CLPTM1,
CLTB, COIL, COL5A2, COMMD4, COPS7B, COX7B, CPN1, CPOX, CRY2, CRYGC, DDX47, DICER1, DPF3, E2F6, EDA2R, EDEM1, EEF1A1, EGFR, EGLN1, EIF5A, ELOVL5, ELP3, EPS8L3, ERCC3, ERP44,
EVI5, EVPL, EXOSC7, F2RL3, FAM120A, FASTKD2, FASTKD3, FMO1, FPR1, G6PC3, GALNT6, GCFC2, GLG1, GMEB1, GMEB2, GNAS, GPATCH4, GPN1, GPR107, GRM1, GYPB, H1-5, H2AZ1, H4C1, HAND2,
HIP1R, HSPH1, HUNK, IKBKE, IL1RN, IL36A, INTS12, IQSEC3, ITPRID2, JAK3, KAT8, KCNAB2, KCNC2, KCNJ14, KCNK10, KDELR3, KIF18A, KLHL18, KRT18, KRT84, KSR1, KYAT1, LAIR2, LCAT, LDHC,
LEPROTL1, LGALS1, LIM2, LIMK1, LOC157562, LPCAT4, LRP5L, LRRC41, LSG1, MACF1, MACROH2A1, MAN1A2, MAP1LC3C, MAP2K2, MARS1, MBL2, MCM3, MCMBP, MGAT5, MICU2, MIR622, MRAS, MSRB2, MT1X, MT2A,
MTHFR, MTMR14, MTMR4, MYDGF, NAA80, NAGLU, NBEAL2, NDUFA9, NOL4, NOL9, NPTXR, NUP188, NUP37, OSM, PAGR1, PCDHB11, PCMT1, PDE2A, PER2, PES1, PFKFB4, PFN1, PHLDA1, PICALM, PIGH,
PIK3R4, PKD2L1, PLA1A, PLIN2, POLB, POLR1E, POLR2D, POMGNT1, POMT1, PPM1B, PPP6R3, PRDM16, PRKAB1, PRLH, PROS1, PRPF38B, PRR3, PSMB4, PSMD2, PTPN3, PTPRS, PURG, RABIF, RAD51D, RAP1B,
RBL2, RBP1, RECQL4, REXO4, RMDN3, RNF138, RNF25, RPL12, RPL13A, RPL15, RPL19, RPL29, RPL37, RPL7A, RPLP0, RPS12, RPS19, RPS3A, RPSA, RRP1B, SDF2L1, SERPINB9, SFT2D2, SGTA, SLC16A7,
SLC1A1, SLC22A6, SLC25A14, SLC25A16, SLC27A5, SLC38A12, SLC38A2, SLC61A1, SLC6A13, SLC6A14, SLCO1B3, SMAD6, SMAD9, SMC5, SMS, SMYD5, SOS2, SPAG7, SPRY2, SRSF10, SSTR5, ST20, STAG2, STARD3, STOML1,
SYNGR3, SZRD1, TAL1, TBC1D29P, TCTN3, TDRD3, TEDAR, TFEB, THAP1, TIE1, TMEM127, TMEM131L, TMEM222, TNFRSF17, TNFRSF21, TOE1, TOMM20, TOR1A, TPRA1, TRAPPC14, TRAV8-3, TRBV10-2, TRIM5, TRIP10, TUBA3D,
TYW1, TYW2, UBAC1, UNC13A, UNC5C, URI1, URM1, USP19, VAMP5, VBP1, VCX2, VSTM4, VWA7, WDR44, XPOT, ZC3H13, ZDHHC3, ZFYVE26, ZNF106, ZNF155, ZNF174, ZNF263, ZNF544, ZNRF4, ZSWIM8
